Set: LJP006 SKBR3 24H-PHA-793887-0.37
Species: Homo sapiens
Database: Enrichr library LINCS L1000 Chem Pert
Set type: genes differentially expressed after treatment with a drug or compound
Resource: https://clue.io/

Up-regulated or higher (45):
ACAT1, ADO, ALDOB, ANXA4, AREG, CCND1, CERS6, ETNK1, FAM216A, FHL1, FN1, FUCA1, GAA, GALC, GATA3, H1-2, H2AC6, H2BC12, H2BC12L, H2BC5, H4C8, HLA-DQA1, IGHD, ITM2A, KLF4,
KYNU, MAGEA12, MAGEA3, MAGEA6, NEBL, PAPSS2, POSTN, SDC4, SEPHS2, SLC67A1, SPATA20, SPINK2, TCEAL4, TFAP2B, TFRC, TMEM45A, TPD52, UGT2B28, ZBTB38, ZNF451

Down-regulated or lower (105):
CENPF MEIS2 TFPI2 HBB CLEC5A VGLL4 YKT6 CSTA ASF1B PBX3 VPS28 ACTG2 QKI TTK LMO4 GPM6B SNRPA CKS1B KIF18B KPNA2 SFRP4 FOXM1 TPX2 LPAR6 SSR2
FSCN1 STMN1 ENPP2 AURKB UBE2C TAC1 CDKN2C NIBAN1 CDH11 CCL2 PBK HMMR SMC4 CENPE SPC25 SFN SDC2 BIRC5 IGFBP5 PCLAF NDC80 KIF11 CENPA CEP55 KLK10
HAL S100A2 CAV1 SATB1 TOP2A NEFH GINS2 IGFBP2 STXBP6 NEK2 CCNA2 KIF4A ID4 TK1 TMPO H2AZ2 ASPM AURKA RFC3 AUTS2 TMSB15A TRMT5 HMGB2 LAMP5 ADGRL2
CDC42EP4 DPYD MPZL2 APOBEC3B SNAP25 CFI CDCA3 BANF1 NUSAP1 SPON1 PSAT1 DOCK4 PGRMC1 CDK1 GNAI1 GTSE1 SLPI KIF20A CADM1 PHGDH RAB21 TROAP ABCA8 POLE2 KIF23
ANP32E PLK1 PTPRZ1 MKI67 DLGAP5
